Organism: Homo sapiens
Source: DSigDB
Evidence: expression signature from Connectivity Map microarrays

Down in HL60 cells (1):
SLC16A3

Down in PC3 cells (69):
- SPTLC1 (serine palmitoyltransferase long chain base subunit 1)
- APLP2 (amyloid beta precursor like protein 2)
- TFDP1 (transcription factor Dp-1)
- AP2B1 (adaptor related protein complex 2 subunit beta 1)
- CYB5B (cytochrome b5 type B)
- UBE2G2 (ubiquitin conjugating enzyme E2 G2)
- MPDU1 (mannose-P-dolichol utilization defect 1)
- MAT2A (methionine adenosyltransferase 2A)
- EXOSC2 (exosome component 2)
- DHX9 (DExH-box helicase 9)
- EXOC5 (exocyst complex component 5)
- TMED2 (transmembrane p24 trafficking protein 2)
- CHURC1-FNTB (CHURC1-FNTB readthrough)
- SS18 (SS18 subunit of BAF chromatin remodeling complex)
- GLE1 (GLE1 RNA export mediator)
- YWHAE (tyrosine 3-monooxygenase/tryptophan 5-monooxygenase activation protein epsilon)
- SCAMP1 (secretory carrier membrane protein 1)
- ATM (ATM serine/threonine kinase)
- PTP4A1 (protein tyrosine phosphatase 4A1)
- CCNE2 (cyclin E2)
- MED6 (mediator complex subunit 6)
- CUL4B (cullin 4B)
- TMEM135 (transmembrane protein 135)
- MET (MET proto-oncogene, receptor tyrosine kinase)
- PSEN1 (presenilin 1)
- PPIE (peptidylprolyl isomerase E)
- EIF2S3 (eukaryotic translation initiation factor 2 subunit gamma)
- ASPH (aspartate beta-hydroxylase)
- HMOX1 (heme oxygenase 1)
- NUDT21 (nudix hydrolase 21)
- ILF3 (interleukin enhancer binding factor 3)
- ATP6V1A (ATPase H+ transporting V1 subunit A)
- USP10 (ubiquitin specific peptidase 10)
- H2BC12L (H2B clustered histone 12 like)
- CAPN7 (calpain 7)
- XPO7 (exportin 7)
- PRP4K (pre-mRNA processing factor kinase PRP4K)
- OTUB1 (OTU deubiquitinase, ubiquitin aldehyde binding 1)
- GNS (glucosamine (N-acetyl)-6-sulfatase)
- SMARCA2 (SWI/SNF related BAF chromatin remodeling complex subunit ATPase 2)
- SRGN (serglycin)
- CLIC4 (CLIC family member 4)
- DNAJB6 (DnaJ heat shock protein family (Hsp40) member B6)
- CDK2 (cyclin dependent kinase 2)
- MAP3K7 (mitogen-activated protein kinase kinase kinase 7)
- GJC1 (gap junction protein gamma 1)
- SENP2 (SUMO specific peptidase 2)
- AP1S1 (adaptor related protein complex 1 subunit sigma 1)
- ERMP1 (endoplasmic reticulum metallopeptidase 1)
- EPB41L2 (erythrocyte membrane protein band 4.1 like 2)
- GDI2 (GDP dissociation inhibitor 2)
- HNRNPC (heterogeneous nuclear ribonucleoprotein C)
- MFN1 (mitofusin 1)
- CDV3 (CDV3 homolog)
- FH (fumarate hydratase)
- PEG10 (paternally expressed 10)
- SRSF1 (serine and arginine rich splicing factor 1)
- METTL13 (methyltransferase 13, eEF1A N-terminus and K55)
- DDX3X (DEAD-box helicase 3 X-linked)
- SEC23A (SEC23 homolog A, COPII component)
- FNTB (farnesyltransferase, CAAX box, subunit beta)
- APPL2 (adaptor protein, phosphotyrosine interacting with PH domain and leucine zipper 2)
- MCM4 (minichromosome maintenance complex component 4)
- RRM1 (ribonucleotide reductase catalytic subunit M1)
- PICALM (phosphatidylinositol binding clathrin assembly protein)
- CALU (calumenin)
- MSH6 (mutS homolog 6)
- TAF9B (TATA-box binding protein associated factor 9b)
- CHM (CHM Rab escort protein)

Up in PC3 cells (7):
CALM1, RPL38, EEF1D, RPS11, RPL14, TCF3, RPL37A

Compound: glycocholic acid
